Gene list: GSE148200 0 V 2 GEMCITABINE HUMAN
Species: Homo sapiens
Database: Enrichr library RummaGEO DrugPerturbations 2025
Study: GSE148200
Set type: genes differentially expressed after treatment with a drug or compound
Resource: https://rummageo.com/

Up-regulated or higher (1002):
MIB1, SALL2, COL20A1, POLR2K, GPR19, SPMIP3, CCDC82, TCN1, BUD23, MBLAC1, PTPN14, HELQ, ARFGAP2, CRBN, RTN4, CHRNB2, TMCO1, FOXRED1, GASK1B, SF3A3, SLC71A2, CSNK1G1, TSPEAR, DYRK3, UBE2A,
MS4A6A, ZBED8L, SUSD2, TRIM35, GLDC, WDR73, RNF128, HAUS8, MAP1LC3B, RUBCN, ZNHIT1, ATP6V1E1, ARMC5, ALG11, CELF3, HSPA1L, ZSCAN16, PCSK7, CYP51A1, ZNF222, DCDC1, SLFN5, TAF13, ZNF749, CDCA2,
MTMR14, CHST7, TRIB1, IDH3B, DUSP19, S100A11, MSANTD2, SNTB2, HSPH1, UTP25, GPR3, EDRF1, SEPSECS, MTNAP1, PLCXD2, ZNF718, ZNF134, ZNF211, CTTNBP2NL, JPT1, AAMP, PLAU, SLC35G2, ZNF714, EIF4A3,
ZNF646, EFNB1, ADGRF3, P2RX2, RGS4, OSGIN1, ZNF530, TTC21A, RINT1, AGTR1, ZGLP1, ARPC5, ZNF304, GLS2, GRPEL1, MLLT11, MOGAT2, KCTD9, MUL1, CYP2S1, ADGRG6, SEC11A, TANK, LUZP1, API5,
COL24A1, CHTF8, BLZF1, C21orf91, FES, TNKS, AIRIM, TAF1L, GTF2E1, LARGE1, COX8C, CFAP299, ABCD4, TNRC6B, TET2, LNPK, DCAF4L1, ZNF623, PDCD7, IL1RAPL1, MROH8, ZKSCAN3, SAMD8, LENEP, MMP14,
HROB, CEP85L, MAGOHB, CCDC112, RNF34, PPAN-P2RY11, PPIL4, RAD9B, B3GNT2, MBLAC2, ADRA2B, USP37, DNAJC8, CDK6, F3, KCNJ14, DBF4B, ZBTB41, SPEM3, FABP2, PCDH9, SNRPB, PDPN, ARID4A, LINS1,
RIC8B, CDKL2, POLR2F, ACP4, DNAAF8, ZNF75A, CDC14A, C14orf119, ENY2, TJAP1, GATAD1, SEMA3A, STX19, TUBA1C, STAT1, OR1A1, UACA, ZNF619, ASF1B, SRGN, PDPK1, AIFM3, TRIM72, OR10H1, IP6K3,
TAF5, NYAP2, NXF1, WNK4, RMI1, CD46, PSMD2, SNRNP27, NPIPB15, SLC33A1, KLHL30, CWF19L2, CUBN, RAB21, ITGB7, GCGR, MOCS3, ZNF654, FAM53C, MKRN1, CD59, HEXIM1, RAB26, ZNF791, SERPINE1,
TIGD6, ARMC12, KCTD11, GPSM3, JMJD1C, FLNA, MIS18A, STAP2, SERPINE3, SELPLG, CDADC1, AOC2, PPM1D, CFLAR, DCUN1D3, HSP90AB1, DES, ZNF550, SLC25A4, ST7L, WT1, PEX6, PIAS1, USP38, MOSPD1,
DENND5A, GBX2, IFNAR1, RBBP6, PIP5K1A, HSD17B12, ZNF629, RNF111, PRND, CAPN3, PRR18, PCYT1A, TRPM3, METAP2, MMP25, RIDA, RIN2, CCT6B, ZNF79, CCNT1, PSMC2, RNF25, ANKRD42, C15orf40, GON7,
PRDX1, TUSC2, MYL12A, FER, ABL2, CLEC20A, LGALS3BP, ZSCAN20, FBXL3, EPHA2, MEPCE, DDAH1, UBB, FMNL2, ZNF189, UBR7, ZG16B, KDM2A, MYH15, FAM111B, ARHGAP17, AMDHD1, BRCA2, XDH, KIF18A,
TAX1BP1, YPEL4, GTF2F1, SPTY2D1, HDAC9, S100A2, NABP1, CYLD, SELENOK, FEN1, RCAN1, TSC22D2, C12orf60, S100A13, NUP42, RNF13, ZNF394, IFT57, CASP3, IRS2, LIMK2, DZANK1, MSN, SPTSSA, PAQR6,
MUC20, PLPBP, ARF4, PIWIL3, ADGRG3, COLGALT2, POMP, CCT8, RSPRY1, SAXO5, CEBPD, DEPP1, SOAT1, HSPA6, C2orf66, RRP8, TRIM55, ADPRHL1, CGAS, RASL11B, SMPDL3B, SP8, ZNF557, SH3BP5L, DNAJB6,
MYCBP, TRAIP, ESPL1, MT1E, ZBTB47, GTF2B, FBXO5, NASP, VAT1, WDR44, NT5E, EVL, IRX3, SLC22A23, CALY, SOWAHB, EAF1, SLC45A2, RAB5B, COG3, EIF4G2, CALCR, RNF225, MCM5, TICRR,
DDX5, SELENOI, ABCA9, RAB33A, PSMA2, SLC25A34, FBXO38, ZNF311, BRIP1, RPAIN, FBXO8, IRGQ, CPT1C, WDR53, HOXC6, ICOS, NOLC1, HSPA4, ITGA2B, JCHAIN, PRPF18, CFAP20, PLK5, CHD8, CSRNP2,
TMBIM6, TFAM, ANXA2, ARHGAP29, CKS1B, AKAP3, NCCRP1, TMED7-TICAM2, TRIM11, MIS12, CSTF3, PSMC3IP, HDIP1, IQGAP2, ZFPM1, ANKHD1-EIF4EBP3, ZNF232, SOCS3, STARD13, ACTN1, INO80C, ZNF790, GRIA4, ZNF777, GRK4,
RNPC3, FUS, VCPIP1, CASS4, CHST6, DYNLT4, LRIT3, POLR2A, TMEM25, LEAP2, BCL9L, PSMD13, MT1X, ERICH5, UBE2N, DTL, OR8B8, KCTD10, BAZ1A, PIK3R4, FREY1, GUK1, ZBTB49, AEBP1, TUFT1,
ATAD2, GNB3, GOPC, IL34, TCEAL9, CCDC27, SMAP2, KNTC1, RND1, ZBTB43, PRR35, LPXN, GINS4, MCL1, CCDC134, MFSD2A, KIF17, COLEC12, TMEM131L, BNIP3, RAI1, USP11, TSPYL2, PIF1, ZMAT1,
EVA1A, SHOC1, ANKRD46, CLU, PCDHGA1, ATP1A2, PRDM2, PTRHD1, NAT8, ADSS1, ZHX1, CAVIN2, FBXO48, MSX1, NEDD4L, YME1L1, TVP23B, WWTR1, ADAM9, NUFIP2, HELZ, KRCC1, IRX5, UGDH, PHLDA2,
SLC4A1AP, TAF2, MYL6, SDC4, BTN2A1, SYAP1, ASIC3, IZUMO3, DIAPH3, KLF1, STAB1, RAB7A, TXNRD1, ISY1-RAB43, RSRP1, SBSN, RBM4, USP54, GCNT2, CENPU, ZBED5, CFAP276, MBNL2, LAMA4, MB21D2,
MYH16, MAP1S, UEVLD, ANXA10, LHX1, PPP1R1C, BCAS1, RTL10, TMEM45A, PDCD6IP, HLA-B, NACAD, HNRNPL, CAVIN1, ZFYVE1, NUDT19, MCF2, TMF1, SCAF4, ZNF451, CIMAP1A, CFAP70, EEF1AKMT3, ZNF263, IL6R,
SLC5A5, BZW2, CRYZ, RANBP6, ZNF675, TBC1D23, ETV3, MOK, ZNF547, COL10A1, RNF222, CDC25A, FBF1, LRWD1, HTRA4, BTBD19, AIMP1, ITPRIP, KCNS1, ATG12, SLC35F2, CPEB4, TTR, ESCO2, HLA-A,
CD3D, ZNF420, C2CD2L, TIMM29, ZFP30, ZMYND8, SPON2, TRIM23, AXL, EMP1, TXK, POLR2B, WDR20, LSM1, RTL3, MEP1B, C11orf58, SPDL1, PLCXD3, ZSWIM3, BAIAP3, ZNF200, ZKSCAN1, AGBL5, YTHDC1,
TTC1, MUC4, RAB3GAP2, GSC2, NAALAD2, CLDN6, STK35, RBBP7, CHMP5, HBEGF, MTF2, RIPOR3, SLC30A1, MED20, ZNF324B, DNAJB9, H3-3B, SSTR3, BEST4, VASP, XIRP2, ZNF546, DAGLB, CORO1C, DDR2,
H2BK1, PARS2, NEMP1, C1orf56, HADHA, HYCC2, PIMREG, BOLA1, ARHGAP9, RABGEF1, AKAP8L, EPHA4, DEDD, GSTO1, PPP1R27, SOWAHC, RNF19B, NOCT, VEPH1, STK4, TFPI, GPHRA, RFX3, IL17RE, FAM110A,
GPATCH2L, EIF2AK3, SRXN1, TRIM39, OVGP1, ZNF107, PSRC1, PDHX, TEFM, PPIG, SMTN, RPS3A, ING1, SAP18, MASTL, ZNF91, ZNF548, SERINC1, PLAC8, SEC24A, EPPK1, SPATA13, DAPP1, RECQL, ATP6V1D,
NEK10, STEEP1, SLC16A6, DRC5, RBM12B, TKTL1, JADE3, METTL13, ASXL2, ALKBH1, PIK3C3, UAP1, GARIN1B, CCDC190, NMNAT3, CIRSR, SLC39A10, LAMC1, ZC3H13, HERC4, NOTCH4, ZNF585A, SLF2, SLC5A10, CDC37,
TF, DHX16, PPHLN1, ANKRA2, ITGB6, TNFSF15, CERT1, ATRIP, AK5, ACLY, ATP6V1G1, ABHD5, LGMN, PPME1, RBMX, ZNF280C, ZNF317, CDC6, CENPQ, PBLD, APOLD1, ABHD17B, ZNF594, PSMC4, ACTR6,
CCNE2, BLTP3B, CACUL1, SEPTIN14, COQ10A, SDCCAG8, PROCA1, INIP, MED26, SYNJ1, MED13, ZNF721, KPNA4, AFTPH, IQCJ-SCHIP1, S100A1, TXNIP, HJURP, POLR1D, ZNF416, LNX2, SBDS, GPAT3, PHYH, TMEM234,
LGALS8, KANSL2, KCTD2, IL40, VXN, CAVIN3, BSDC1, CLSPN, BTBD10, SLU7, FABP3, VMP1, IRF9, TMA7, CENPN, KDSR, SCN7A, NUTM2G, SLC6A13, KLHL28, ZKSCAN5, RIMOC1, IL3RA, DDIAS, NDUFC1,
TERF2IP, VPS18, ARK2N, CTNNA3, DOK3, ANTXR2, MXD1, ZKSCAN4, VANGL2, QTRT2, LARP4, NEMP2, IGFBP6, YIPF5, GUCD1, TRAFD1, ZNF585B, ZNF3, CFAP54, KIAA1217, RHOV, ZNF85, NOAZFP, HTD2, STPG3,
STX1A, ZSCAN26, FBXW10, POLGARF, SLC30A7, CLDN9, TM4SF18, ZNF597, ZNF543, TGFB3, GARIN1A, GJB3, C4A, GTF2IRD2B, DHX38, IDI1, SLC9A2, PANK2, ZNF622, PABIR3, ZUP1, ANKRD37, NAPSA, CEP152, FANCM,
ZAR1L, ZNF425, MBD1, CCDC34, AP1S2, GCH1, CATSPER1, ZNF773, ZNF672, CASP8, SMG8, LAMA2, XKR7, CIP2A, PDXDC1, FMR1, CEACAM19, FDPS, EMC3, FCF1, AOC3, RSF1, SLC38A1, CYBRD1, CLTA,
TTLL10, HARS1, BECN1, SACM1L, HEXIM2, TTF2, TSHZ1, IQGAP3, PARG, C1orf52, DNAJB4, PLEKHG6, DCDC2C, ZNF503, STXBP3, SLC25A25, MYPN, PHB1, RDH5, PFDN1, BLCAP, SDE2, CCNE1, FADD, ZNF778,
ARID4B, CDCA5, IGF2BP3, LTBP3, PPP1R18, ULBP2, SEC14L3, DHX34, MYO1A, CRY1, PORCN, ATOSA, RAB30, GEN1, ATXN1L, RASEF, GFOD1, HMGCR, SUPT5H, KCNH8, AP5M1, CTRB1, TOP1, TOP3A, SPRY3,
RASAL2, RBM24, EXOC8, POU5F1B, C1orf162, EMC7, MGME1, TNFSF8, RO60, APOA4, LSM11, CRTAC1, SH3RF2, P4HA3, USF1, ODAPH, GBX1, NUP107, POLR3F, EFCAB5, WDR26, FAM8A1, KLHL15, AQP7, ZCCHC10,
TRIP12, UHMK1, CCDC80, SLC5A1, ZKSCAN8, ZGRF1, MYBL1, ARMC1, TGIF2, UBR3, RMND5A, ST8SIA5, ZNF324, SECISBP2L, QRICH2, PROX2, MAPK7, GOLGA7, DPM1, TRUB1, TOGARAM1, ADAM32, TBP, ALPP, GPR62,
TPRG1, CFAP95, TM4SF1, ALOXE3, PLAUR, SLC41A1, WASF1, TCTA, PTGER3, ATG16L1, ASTL, CDC40, LETM2, LIMA1, ALOX5AP, THAP10, CHRNA3, UTP23, CTSL, LIN54, CDH23, NCEH1, PPY, DNHD1, HNRNPA1L3,
TNFAIP2, TRMT44, AHSA1, NCOA4, FGF5, SLC25A44, C5orf34, MAD2L1BP, FAM90A1, ILF2, PVR, SAR1A, DDX20, IGHMBP2, SHOC2, TPM4, TOPORS, SLC7A4, EXO1, SPTLC1, IER5, RDH11, ZNF616, TRIM38, VAMP1,
ZNF367, C21orf58, RC3H2, ZNF436, DNTTIP1, TRMT1L, KCNJ13, AMMECR1L, GDF7, TMEM245, OR8G1, NLRP9, ARL5B, OSER1, TLR6, FGFR1, KCND1, LYAR, PCF11, ZNF570, TM2D2, ERCC1, ORC6, ZFAND2A, ZNF774,
CDCP1, GSDMD

Down-regulated or lower (1709):
PLXNA1, MRPL13, CYTH3, CAMKK2, PACS2, NUDT18, LMBR1, AP3M2, HSPG2, DNAJC5, PPP3CC, CUL4A, CEP192, SEC61A2, ARHGEF11, NRF1, PAN3, MT2A, TLK1, CTDSP1, DIRAS1, CSK, RNF215, CFAP298, AGAP3,
ZNF143, PARPBP, FMC1-LUC7L2, SRSF4, HNRNPH1, DGKD, PON2, MTG2, CIAO3, MVB12B, NFIX, DYNC2I2, AXIN1, RXRA, MORN1, PAQR4, MARF1, WNK2, TAF9, MRPL30, SCAPER, KLRC1, NEIL2, SNAPC4, SLC9A3,
HEATR5B, ASPNAT, CCND1, DDN, PDCD2L, SOX12, FCHO2, TRERF1, ORAI2, ESD, GALNS, LRP8, FPGT, TMEM80, C1QL4, AGAP1, ZDHHC5, COPG2, GNPTAB, ADSL, OSGEPL1, RMND5B, TUBGCP2, DVL1, RPS9,
PLCG2, MRTFB, H2AZ2, HEMK2, PACSIN3, CDK9, CLSTN1, NEK6, ADAMTSL5, NUP35, CCDC106, CENPB, ZFTRAF1, RHBDF2, PRMT7, BLM, DTWD1, SMIM11, AP4M1, CBFA2T3, RASSF8, RIOX2, VAC14, IQCE, DPH7,
PFKL, PAIP1, GPBP1L1, SLC25A33, STAM2, ULK3, ABR, SQLE, GABPB1, DOCK11, ZNF598, NOL4L, EVPL, RPL10A, CHAC1, PLEC, AP5B1, GRB10, BAHCC1, UVRAG, NIFK, METAP1D, EXD2, PPFIA3, PSEN2,
SLC39A3, SLK, KMT2E, TUBB8, POLR1A, JAG2, SACK1H, C5orf24, ARHGAP45, GMEB2, GOLGA1, POT1, DHFR2, FOXP4, FPGS, TRPC4AP, BMP8B, ZBTB7B, EP400, PDE8A, TRIM47, NAA40, JPT2, JDP2, OGG1,
PPP2R5A, RAB3IL1, RRP7A, MKNK2, LRFN4, TEDC2, E4F1, H2AX, TNS1, ACOD1, FBRSL1, ARRDC2, RNF20, TMEM63B, NRDE2, CACNG4, PSMG1, ZDHHC18, ZNF335, SDC3, DDX19A, TLCD5, POLR2E, CLEC16A, EPN1,
KCNAB2, SCYL1, TNFAIP8, POLR3B, LIMK1, VPS36, MTERF3, NCAPH, NADK, FOXK2, SLC52A2, TNFRSF1B, LIN9, GEMIN4, TCIRG1, EPHB2, TIPRL, PABPC4, INSR, CUEDC1, TCF21, SAYSD1, DIS3L2, KLK2, H2AC6,
ANAPC2, NSD1, NOP14, XBP1, SSBP2, MLXIP, SSX2IP, PHF21B, ARIH2, HSF1, HAX1, RAB36, PKP4, ICE2, TPCN2, ID3, AASDH, APPL1, ITPK1, MTARC1, RNF135, CYP26B1, CCDC85C, TAF6L, POGK,
CENPI, WDR90, ADGRL1, ACTR5, SLC7A1, CAMKK1, KIF15, PTDSS2, NR2F1, BRSK2, TRIM66, COIL, KLHL38, RBBP8, SSBP4, ANXA11, TMEM135, ATXN7L1, RB1, ZNF783, FAM20C, R3HDM2, DISP2, HNRNPCL1, UBQLN2,
PHC2, FBXL16, ATAD3A, STAU2, XXYLT1, RAB40B, THEM6, AP5S1, TSPYL4, MYRF, THOP1, CPSF4, SPATA2L, SYMPK, UAP1L1, USF2, PRIMA1, NR1D2, LIAT1, IFT140, CUTC, SECTM1, TCF7L1, TSKU, PPM1F,
DOCK9, INTS13, SNX14, VPS26B, MGRN1, CALCOCO2, ILF3, MAPK11, ZFYVE9, NOA1, CWC22, EVA1B, CHMP6, PRRX2, BRF1, KDM2B, CACFD1, RASSF2, ARHGEF10L, SPIRE2, ALG12, MPHOSPH9, DAGLA, MDM4, MARCKSL1,
NCLN, FAM3A, LMO4, NFYA, SUN2, SLC5A3, NUPR1, CANT1, TSEN2, GCFC2, TMEM203, PAXX, CERK, ECI1, XRRA1, FPGT-TNNI3K, FXN, PPARD, CDKL1, CLPTM1L, RMND1, TLCD3A, ANKRD9, KLF16, PLK2,
C1orf159, RAD17, LSAMP, PER3, SLC66A2, MIA3, SCMH1, OVCA2, RNF220, SREK1, ARHGEF40, SLC1A4, GLRB, RETREG2, DPYSL5, KLRC2, RNF130, TANK, RAPGEF1, BCL7B, CTNNBIP1, GPRIN1, LRRC47, CXXC5, SPATC1L,
KNOP1, KRI1, TM9SF4, ITPKA, SLC25A2, PATL1, AZIN2, KLHL21, DOCK5, SLC38A12, ARHGAP21, DPM2, CABP5, SNUPN, LDHD, FYCO1, EHMT1, LSM2, BRD9, SDF2L1, ACACA, TRABD, RPUSD1, TEAD4, PFAS,
ADORA2A, DESI2, SETDB1, H2BC12, TTYH3, ALKBH7, MTCL2, KLC3, ARHGAP32, XYLB, WDR76, TBC1D8, NANP, SPRYD3, APPL2, DGCR2, ZNF84, ATP11A, TECPR1, CRTC1, NKD2, TMEM121B, C2CD2, CLCN5, PUSL1,
CFAP410, AKTIP, TRAPPC12, CDC73, KLC1, KDM4B, ZNF397, FAAP100, RHBDD1, MIER2, KCTD15, OPLAH, PWWP2B, ATXN7L3, RFX2, PSMD7, NSUN4, TDRD3, ZMIZ1, RAD21, MTHFD2, EEFSEC, SLC6A9, CNDP2, LONP1,
RASD2, PPCS, B4GALT7, PALM3, RBM26, GLTPD2, IVNS1ABP, EIF3A, PIP5K1C, CHDH, RASA3, DAG1, UBE2S, PRKX, C17orf58, KLF4, MTSS2, ANAPC16, TTC5, MAEA, SLCO4A1, INTS5, GDPD5, MAZ, CTBS,
MAFK, LTBR, MTMR12, BSCL2, NACC2, TAF1B, ZNF395, ZCCHC24, MIOS, ABRAXAS1, ZNF593, ICOSLG, CAMK1D, CHTOP, PLCXD1, ACTR3B, MLLT10, DHPS, RAB9A, ODF2, DGAT1, PRKAR1B, HDAC4, SMARCD2, FOXK1,
UBXN4, SEMA6B, LTV1, TMEM161A, POLR3E, EPB41L1, GRK2, PDF, EIF4B, DTYMK, DOT1L, SLC2A4RG, SUMF2, HGSNAT, SEC24D, SLC25A10, PAFAH1B1, SMARCA4, DCAF4, ZNF497, TSC22D1, SLC20A1, OR51D1, RNF214, DTD1,
HPCAL1, H6PD, NELFCD, PHF2, CDCA7L, KLF13, ST3GAL3, LRRC58, ANKRD11, MICALL2, TANC1, PKM, PARP6, EPN2, STRADB, DFFA, MMAA, ABL1, SLC29A2, SLC25A29, GTF2I, SLC35E2B, INO80, IST1, UVSSA,
MMRN2, PTGES2, PEX10, HIP1R, SIPA1, DAZAP1, TANC2, RNPEPL1, NAA20, SRRM3, ATF4, CABLES1, CDK18, PNKD, HDGFL2, ELK4, CDT1, UNC93B1, INTS1, SLC35A4, F8A1, FNTA, PRDM8, NTHL1, CC2D1A,
ABCC1, RNASEH1, MKLN1, PYCR3, NCKIPSD, TGFBR3, RCSD1, TMEM190, NPHP4, VHL, RBM47, INPP5A, CLASP2, PXMP2, UBE2M, SAMD11, PITPNM2, GAS2L1, IMMT, NAA60, TMEM250, CCDC9, PIGH, DNAJB12, VDR,
SCLT1, PRKCA, CCNI, PPM1A, NR2C2, DCAKD, GMEB1, RNASEH2A, OSBPL1A, MTHFR, RNF187, R3HDM1, VPS13D, NTSR1, FGFRL1, RDX, AFG1L, HNRNPC, PABPN1, SBNO2, RIC1, VPS4A, PREB, SEPTIN9, PEX14,
RABL6, CHLSN, TCF25, COXFA4L3, FDXACB1, C19orf25, MAP3K11, KLHL12, IMPDH2, FASN, SNRNP40, EEF1D, MLXIPL, TEDC1, SPIDR, PRR5, SNAP29, SH3GL1, STX2, KIAA1671, PRG2, PIM3, YEATS4, ERCC2, STK40,
SNPH, PKN2, GFER, TRIM13, CCDC88C, WASHC5, DNAJC11, AGO2, KRABD3, BICRAL, ZNF507, TESMIN, CAMSAP3, HSDL1, CISD3, PLPPR3, ENTREP3, GNAO1, MUS81, NUP43, NFATC1, SLC4A2, WRAP73, CMIP, SUN1,
NPRL3, GNE, POLR3H, CCNG1, TXLNG, KNDC1, KAZN, CEP83, LYL1, PHF3, ANO8, ICMT, FNBP1, RERE, CIC, PLEKHM2, SLC39A11, SRRD, SMCHD1, COX20, DNAH1, PDCD11, OGFRL1, NIF3L1, PDE4D,
PET117, DENND1A, DECR2, KCNH3, UST, YTHDC2, ZNF517, CPTP, SRSF3, SEC31A, HRAS, DENND6A, TADA1, MED23, PHLDB3, BTF3L4, ENTPD1, GNA12, CAPN15, RUNDC3B, IQSEC1, LRFN3, SSH2, DDAH2, PRDM16,
EFNA3, STK11, SKA3, JTB, COA4, ARB2A, RNF216, ZFYVE28, AVPI1, ARID3A, CCDC92, CLCN7, SLC6A14, BRD7, TANGO6, FOXO6, SNRPA, FAAP20, ATG4B, TMEM209, TMEM179, NINL, PIK3C2B, NXN, FRMD8,
AKAP5, ZDHHC14, TMEM120B, MARS1, PTGES3, CREB3L2, INPP5E, LRFN1, SLC8B1, TCERG1, ZFPM1, H1-10, SMAD2, MLH3, AARS1, SEC22C, PLEKHF1, PIAS3, SAMD10, ARID2, TONSL, REPS1, HNRNPR, GPT2, LOXL2,
SRD5A3, HTR2B, HSPA4L, EIF4G1, EPHB4, B9D1, KLHL29, CEP131, ANKRD50, UQCRC2, B4GALT2, TMEM185B, AP3D1, HOXB8, MAN1B1, UNC13B, GNB1L, DHRSX, CAPZB, KLHDC4, HINT1, CROCC, LRRC24, LARP1, DNAAF5,
SUDS3, RFX5, CABLES2, NCOA1, KANSL1, TNS3, HERC2, SHLD2, PHC1, TUBGCP5, FAM168A, CHST10, MYG1, FIP1L1, CNOT11, IBTK, MRPL34, PLEKHA2, PWWP3A, DBN1, JAK1, CDC25B, TMEM131, LDLRAP1, USP30,
GRAMD1A, AATF, USP34, CCDC125, MTHFD1L, DEK, KAT8, RAB35, TP73, UNC5B, C1QBP, GIT1, TRPM7, TTYH2, MRPL36, LONRF2, VAPA, NLGN2, LRP5, C2CD4C, PANK4, C9orf40, RHOU, RTN4RL1, IL17RD,
CELSR3, CTIF, ID1, RCOR2, C11orf71, HSD17B4, PAQR3, KLK10, LEMD2, HEXD, FZR1, YDJC, ZNF251, NCOA7, DDIT4, MMP15, RNF166, EIPR1, ADAR, ASPSCR1, ATP7A, BMPR1A, YARS1, UBE2J2, PPRC1,
KDM1A, CTBP1, NR2F6, SLC22A5, PIP4K2B, SRSF2, DGCR6L, TP63, IMPG1, BRI3BP, UBE2C, SREBF1, RNF14, ID2, BIVM, FARS2, NR4A3, SLC25A22, GOLGA2, TRIM69, FBXO31, ACADS, ELFN1, KCNQ4, DEAF1,
MICAL3, RARG, RTN4R, MYBBP1A, THRA, BAX, UBE2I, SEC16A, CARS1, NRARP, ATP8B3, AGRN, ZNF592, POLM, SMIM44, FGD1, EEIG2, SETD5, SH3PXD2A, SLX4, PRRC2A, LRPAP1, VIM, SECISBP2, WWP2,
DPEP3, HEATR3, SCRIB, TCHP, PPP4C, TCEANC, RAB11FIP3, ZDHHC8, RAB4A, TSPAN14, NSD2, CLPP, JUND, BRD3, RALGDS, RGS3, INPP5F, CTSD, PRTN3, AGPAT3, PRICKLE3, SPECC1L, ARFGAP1, IRAK1BP1, SHROOM3,
CNN2, LRIG3, DCAF16, ATP9A, TRAF4, MEX3D, SMURF1, MTA1, IGSF9B, TRIB3, G2E3, CDPF1, TOLLIP, TEX264, ZNRF1, TBL1X, CASZ1, PRTG, ADCY7, TRIM65, DTNB, SNX9, PPP1R35, MFSD6, DHX35,
NOB1, C11orf86, FOXN3, TAB1, KBTBD6, PNRC2, NHERF2, TBC1D14, RPL3, ATN1, ZNF639, MAF1, SLC25A15, ARFGAP3, TTLL1, KANK2, PRR7, AFG3L2, BAG2, SLC25A6, GABARAP, HMGXB4, GAREM2, FAM20B, MRPS26,
CHEK2, ADD1, APBB2, MOGAT1, KIAA0930, BCAR1, ATXN7L2, NAT14, JADE2, TMEM183A, FAM168B, KIAA0513, RTL6, RHOBTB2, UPF3A, ZNF341, POLK, KIF26A, CARNMT1, MYO9B, TLNRD1, MPRIP, SYPL1, RAD51D, PGAM5,
PLEKHA7, RANGAP1, OSBPL5, STUB1, LPCAT1, SNX17, GMPPB, SRSF1, RPL36, RCOR3, INTS8, MTMR4, SLC15A4, CHD1L, CTU2, TIMM44, UTP14A, CMBL, CTCF, ACBD6, NCOA5, PHLDB1, MERTK, ATF7IP2, TGFB1I1,
ZNF512B, PSPH, SLC25A11, CYS1, SACS, SMG5, PSKH1, PLXND1, RELB, MLLT6, KIAA1958, ZNF428, SNX5, PARP2, METTL16, RNASE12, CABIN1, SAC3D1, PTPRJ, ZNF18, SLC7A5, PIGQ, TRAF3, ARL5A, COG8,
GNB5, WDR5, SMARCC2, STK32C, SLC12A7, ELAVL1, NR2C1, QTGAL, RIN3, DNLZ, SMG6, SGPL1, CEP43, SKI, NECAB3, DYM, SLC38A10, TBK1, KLHL27, NLRX1, ALG1, THAP11, PIGB, DENND5B, GLI4,
VPS26C, SLC25A12, TNFRSF11B, ULBP1, SRCAP, ADAM22, VPS28, KRT10, ZNF280D, RANBP3, DUOX1, GK5, IFT88, ANP32B, TRAF7, FJX1, PUS1, SLC35D4, LSM12, RGS19, CHID1, HOXA2, MANBAL, AP2A2, UBE2R2,
FAM171A2, NCK1, PDS5A, KDM7A, IARS1, CFAP73, SSNA1, MCRIP2, CXorf58, CRLF3, IFRD2, TMEM184B, PUM2, STEAP3, JAG1, MRPL12, KAT2B, PI4K2B, DAPK3, SCAND1, CHKA, SLC39A14, SLC19A1, SHANK3, VRK2,
NLE1, RTCA, PTPN3, AHI1, EXOC6B, FAM120B, L3MBTL2, C1orf216, RPRD1A, SPAST, MECP2, CEBPG, GMPPA, KDM8, AADAT, CHAF1B, GET4, HSP90AA1, GART, CEP170B, RAD23A, SGSH, CYBC1, DIP2C, XRCC3,
SLX9, RBMX2, THRAP3, LETM1, HEY1, TNRC18, NCK2, KAT5, SMARCB1, EPRS1, D2HGDH, STIP1, PANO1, GTF2IRD1, UCKL1, VKORC1L1, UPB1, SEPHS1, MED16, NSMCE4A, POTEF, PJA2, SEC24B, C8orf82, RGS10,
EFR3A, SMARCAD1, TBC1D9B, EEF1AKMT2, CMTM4, CDC42BPB, UBAC1, TRRAP, GTPBP6, MAP4K5, DAND5, FHIP2B, TASOR, GTF3C2, ZZEF1, CSNK1D, RFXAP, NIN, KLF2, DYNC2I1, MRE11, PPFIA1, PKNOX1, ATP5MF-PTCD1, TNIP1,
ACOT7, GLDN, CBX7, TUBB, EXOC3, INTS10, IRF2BP2, UCK2, NUDCD3, ARTN, BUD13, MTIF3, SCAMP4, STK38, ING5, NME4, MRPS34, DIP2A, DGKQ, TRMT61A, KCMF1, CDC27, PMS1, CDK5R1, PCDHB11,
PTBP1, ZMYM4, NCOA6, ZNF865, MYO18A, B3GALT6, CERS4, RALGAPA2, INSIG1, RPP25L, SRPK2, GPSM2, CHAF1A, NELFA, PLEKHA6, VPS54, ZNF518A, MARVELD1, INF2, ZC3H3, TMEM168, FBXW11, FBXO17, TPGS1, POLE,
QSOX2, THAP12, PIK3R2, RIPK2, ONECUT2, SUGP2, WDR82, IRF2BPL, DMTF1, MAP2K7, CELSR2, SLC25A19, ZNF318, HAGHL, PKMYT1, GAK, TMEM222, SSBP3, SRRM2, HS6ST1, CYP3A5, DRD2, SSH1, PEX2, USP25,
THUMPD2, RAB27B, CHFR, SLC27A4, DLGAP4, TMUB1, RBM12, NAA25, AGO4, GMNN, WDR18, TEF, C15orf61, NUDT16L1, PGAP2, PDE9A, SLC45A4, MOB3A, SYNJ2, OPRL1, MED22, ST3GAL2, ARHGEF18, SNCG, BLTP3A,
ARHGAP39, NBEA, ENTPD5, ING3, PITRM1, SPNS1, PPP2R3B, SNAP47, NCOR2, TMEM268, WDR4, SLC16A3, NHEJ1, POLRMT, PIK3R1, RELA, GNA11, ENGASE, RPS6KC1, TMEM230, BDH1, PKN1, PDCD2, ABI2, MTG1,
DHX32, ZFP69B, PRPF6, TBC1D24, TUBE1, SSU72, NCS1, PLPP6, CDC34, CUL9, DNAJC17, ZMYM1, DIS3L, XPOT, GSE1, SRSF6, DDX23, FKBP5, KDM4A, LRRC20, CIAO1, LMNB1, FHIP2A, SYNGR2, CALM3,
TBC1D22A, PLXNB2, RASSF1, CNNM3, POLDIP3, RRP36, ABITRAM, WDR25, ZFP64, SRSF5, YWHAH, CASKIN2, LMF1, DTNBP1, SLC35F6, ENDOD1, ZNF354A, CHST9, PAK1IP1, PPP4R1, SKA1, PTP4A3, SGTA, CARHSP1, MRPS2,
NUBP2, TOM1L2, RPS10-NUDT3, TMEM106B, ARFGEF2, ARHGAP35, EFCC1, LPIN3, TRIP10, C6orf47, PITX1, MEIS2, TACC2, ANK1, MARK4, H2AC7, RNF126, PROSER3, TSPAN32, RAB40C, NFKBIA, WDSUB1, CSF1, ZFAT, FBXO44,
MBTPS1, DEPDC1B, DDX17, NOL8, MFSD8, IER5L, ARFRP1, SARS2, REXO1, FBXO6, ZNF449, UNC50, PPIL2, SLC5A6, PIAS4, NDRG3, PNMA8A, HOXA3, RNPS1, NRROS, PRKCZ, PABPN1L, EEF2K, DAB2IP, GDF11,
PPM1E, NT5C, GPSM1, PHF21A, HELZ2, AFAP1, MNT, PRXL2C, CYB561, NOD1, ZNF146, PRDM15, ANTKMT, BRD3OS, RLIG1, TIMM13, MAB21L4, ZBED3, CLIP2, ZNF33B, F2R, GATD3, ZBTB33, RTL8A, METTL8,
ARMC6, EDF1, ARHGEF3, NFS1, SLC46A1, GNAZ, ANKS6, SLC35E1, MZT2A, KIAA1549, TMED7, RAD23B, TBC1D25, STXBP1, MTX3, PPP2R5D, ACTG1, JRK, SF1, ENTR1, CCNQ, ISCA2, PTP4A2, TAF9B, TIGD5,
PROSER2, LARS1, RPH3AL, UBXN6, VARS1, SAMD1, VEZF1, JMJD4, BRD1, NDUFAF8, MOB2, TOP2A, CCDC97, TRIM25, DENND4A, TARS1, EXOC6, HNRNPF, POC1A, GPS1, DIABLO, KREMEN2, RSAD1, SPATS2, MTA3,
TMTC4, KCTD5, RRM2B, MLLT1, ANKMY2, ZNF692, HOXB9, GREB1L, KCTD7, ARHGEF19, SFI1, ATP2B4, PPP1R14C, PKD1, LRRC8D, RUFY1, FGFBP3, EPS15L1, NME3, HLTF, H1-2, ZNF260, CDCA7, NFKBIL1, DYNC1I2,
CTBP2, TSSC4, MLST8, MRPL14, EHBP1L1, STX7, RER1, BIN1, PAPOLA, PMEPA1, DFFB, MAD1L1, DENND11, SF3A2, NIPSNAP3A, UBE2D4, PAF1, TCOF1, NHSL3, CFAP97, NFIL3, SIRAL2, GPCPD1, RITA1, SOX8,
GRK6, ETFDH, NOTCH1, ACSF3, HLCS, RCC1, TANGO2, HNRNPH2, ENTPD6, NEURL1B, THOC1, PCBP1, TNIP2, BOP1, SHPK, NELFB, TAOK3, EIF3M, MRGBP, ZBTB44, MMP24OS, NAT10, GRAMD4, ZFR, ZNF678,
TBC1D16, UBL4A, P3H4, BRAT1, ZSCAN30, ERMARD, RASSF7, GRM4, PRPF19, UBXN2A, KCTD20, CYP2F1, TSC2, PIEZO1, BOK, LRRC14, RHOT1, MRRF, TSNARE1, CNNM4, RRBP1, PSAT1, PTPRS, RBFA, RAVER1,
TUT4, SLC48A1, TACC3, PUS7, RGS12, NR5A2, NHERF1, DUS1L, RPTOR, ZNF235, GCSAM, CASC3, CAND1, MC2R, CEP135, ZNF33A, MTMR3, DHX15, CRTC3, SLC25A23, SLC38A2, KIF16B, GEMIN8, ZNF496, MDN1,
ZNF527, ACAP2, C1orf174, PTPN9, ICA1L, CDC16, PSMG3, BEGAIN, CSNK1G2, CLTCL1, HERPUD1, HIVEP3, PUF60, TMEM121, KLF3, KXD1, SMIM7, XPO7, MYO9A, MAPK6, COG7, NONO, SPTAN1, PTPRN2, THADA,
B3GAT3, ARMC7, DPP7, SEL1L, SMC4, DUSP3, INPP4A, GRWD1, CCDC102A, VEGFA, LONRF1, MIEN1, USO1, PAXIP1, HDHD2, PGAP6, FAM78B, TRPT1, CEBPZOS, CCDC57, RABGGTA, CCDC71, BCR, SNX15, AKT1,
EXOC2, FAM53B, ZMYM3, ZNF480, SAPCD2, SLC7A11, ZBTB4, TMEM259, CPT1A, CCDC138, MSI2, GNG7, BAIAP2, ADNP, COMT, PRKAG2, ARF6, TRPV4, ZDHHC24, EHMT2, VAV2, PIK3CB, ANKRD54, SACK1G, EXD3,
EIF1, NINJ1, BIN3, PDXK, PARP16, SPSB1, AARS2, SLC25A43, ATXN2L
